CPC006 PL21 6H-geldanamycin-10.0
Homo sapiens, Enrichr library LINCS L1000 Chem Pert

Set type: genes differentially expressed after treatment with a drug or compound
Resource: https://clue.io/

Up-regulated or higher (89):
- AAK1 (AP2 associated kinase 1)
- AASS (aminoadipate-semialdehyde synthase)
- ABI2 (abl interactor 2)
- ABR (ABR activator of RhoGEF and GTPase)
- ACO2 (aconitase 2)
- ACTN2 (actinin alpha 2)
- ADARB1 (adenosine deaminase RNA specific B1)
- AGRN (agrin)
- ALDH18A1 (aldehyde dehydrogenase 18 family member A1)
- ANKRA2 (ankyrin repeat family A member 2)
- APOL5 (apolipoprotein L5)
- BEX4 (brain expressed X-linked 4)
- BIRC2 (baculoviral IAP repeat containing 2)
- BUB1 (BUB1 mitotic checkpoint serine/threonine kinase)
- C5 (complement C5)
- CASKIN2 (CASK interacting protein 2)
- CCKBR (cholecystokinin B receptor)
- CCL25 (C-C motif chemokine ligand 25)
- CCR3 (C-C motif chemokine receptor 3)
- CD4 (CD4 molecule)
- CDC14A (cell division cycle 14A)
- CDKN1C (cyclin dependent kinase inhibitor 1C)
- CFHR4 (complement factor H related 4)
- CFTR (CF transmembrane conductance regulator)
- CHD5 (chromodomain helicase DNA binding protein 5)
- CLEC16A (C-type lectin domain containing 16A)
- CNOT3 (CCR4-NOT transcription complex subunit 3)
- CNTN1 (contactin 1)
- COMMD4 (COMM domain containing 4)
- CORO1A (coronin 1A)
- CRTAP (cartilage associated protein)
- DICER1 (dicer 1, ribonuclease III)
- DMAC2 (distal membrane arm assembly component 2)
- DNAJC22 (DnaJ heat shock protein family (Hsp40) member C22)
- DNTTIP2 (deoxynucleotidyltransferase terminal interacting protein 2)
- DPY19L2P2 (DPY19L2 pseudogene 2)
- DTL (denticleless E3 ubiquitin protein ligase adapter)
- EIF4B (eukaryotic translation initiation factor 4B)
- ENSA (endosulfine alpha)
- FAM120A (family with sequence similarity 120 member A)
- FAM131B (family with sequence similarity 131 member B)
- FRS3 (fibroblast growth factor receptor substrate 3)
- GADD45A (growth arrest and DNA damage inducible alpha)
- GAP43 (growth associated protein 43)
- GDI2 (GDP dissociation inhibitor 2)
- GTF2H3 (general transcription factor IIH subunit 3)
- HSP90B1 (heat shock protein 90 beta family member 1)
- HSPH1 (heat shock protein family H (Hsp110) member 1)
- IFI44L (interferon induced protein 44 like)
- IGFBP1 (insulin like growth factor binding protein 1)
- IGHM (immunoglobulin heavy constant mu)
- INTS9 (integrator complex subunit 9)
- KCNK10 (potassium two pore domain channel subfamily K member 10)
- KLHL21 (kelch like family member 21)
- KNG1 (kininogen 1)
- MAN2B1 (mannosidase alpha class 2B member 1)
- MAU2 (MAU2 sister chromatid cohesion factor)
- MELK (maternal embryonic leucine zipper kinase)
- MMP1 (matrix metallopeptidase 1)
- MYLK (myosin light chain kinase)
- NPAS1 (neuronal PAS domain protein 1)
- NR2E3 (nuclear receptor subfamily 2 group E member 3)
- NREP (neuronal regeneration related protein)
- NRG1 (neuregulin 1)
- NTRK2 (neurotrophic receptor tyrosine kinase 2)
- PAGR1 (PAXIP1 associated glutamate rich protein 1)
- PHGDH (phosphoglycerate dehydrogenase)
- PKP3 (plakophilin 3)
- POLG2 (DNA polymerase gamma 2, accessory subunit)
- PPAN (peter pan homolog)
- PTK2B (protein tyrosine kinase 2 beta)
- PVALB (parvalbumin)
- PVR (PVR cell adhesion molecule)
- RITA1 (RBPJ interacting and tubulin associated 1)
- SDHAF3 (succinate dehydrogenase complex assembly factor 3)
- SGF29 (SAGA complex associated factor 29)
- SLC37A4 (solute carrier family 37 member 4)
- SLC38A7 (solute carrier family 38 member 7)
- STX1A (syntaxin 1A)
- TBC1D1 (TBC1 domain family member 1)
- TG (thyroglobulin)
- TIMELESS (timeless circadian regulator)
- TPM1 (tropomyosin 1)
- TRAM2 (translocation associated membrane protein 2)
- UBE3B (ubiquitin protein ligase E3B)
- VCAM1 (vascular cell adhesion molecule 1)
- ZNF586 (zinc finger protein 586)
- ZXDB (zinc finger X-linked duplicated B)
- ZXDC (ZXD family zinc finger C)

Down-regulated or lower (101):
- CAPN10 (calpain 10)
- CTNNA1 (catenin alpha 1)
- ENDOU (endonuclease, poly(U) specific)
- ZNHIT1 (zinc finger HIT-type containing 1)
- ZNF443 (zinc finger protein 443)
- ZRSR2 (zinc finger CCCH-type, RNA binding motif and serine/arginine rich 2)
- FOXJ3 (forkhead box J3)
- ACOT7 (acyl-CoA thioesterase 7)
- COBLL1 (cordon-bleu WH2 repeat protein like 1)
- GRM2 (glutamate metabotropic receptor 2)
- HS6ST1 (heparan sulfate 6-O-sulfotransferase 1)
- POLR1HASP (POLR1H antisense, pseudogene)
- HLA-DPA1 (major histocompatibility complex, class II, DP alpha 1)
- SKIC2 (SKI2 subunit of superkiller complex)
- FXYD7 (FXYD domain containing ion transport regulator 7)
- DAG1 (dystroglycan 1)
- KLHDC10 (kelch domain containing 10)
- PDPK1 (3-phosphoinositide dependent protein kinase 1)
- GNAT1 (G protein subunit alpha transducin 1)
- CEBPZ (CCAAT enhancer binding protein zeta)
- SMNDC1 (survival motor neuron domain containing 1)
- ZNRF4 (zinc and ring finger 4)
- HTR2C (5-hydroxytryptamine receptor 2C)
- ANK2 (ankyrin 2)
- AQP1 (aquaporin 1 (Colton blood group))
- PSMB10 (proteasome 20S subunit beta 10)
- HCN2 (hyperpolarization activated cyclic nucleotide gated potassium and sodium channel 2)
- CYP4F11 (cytochrome P450 family 4 subfamily F member 11)
- PRKCI (protein kinase C iota)
- ASB4 (ankyrin repeat and SOCS box containing 4)
- ZSCAN12 (zinc finger and SCAN domain containing 12)
- ARF1 (ARF GTPase 1)
- HEMK1 (HemK methyltransferase 1, mitochondrial release factors N(5)-glutamine)
- RIPOR1 (RHO family interacting cell polarization regulator 1)
- CPNE6 (copine 6)
- EXTL3 (exostosin like glycosyltransferase 3)
- ZNF821 (zinc finger protein 821)
- DKC1 (dyskerin pseudouridine synthase 1)
- GNRHR (gonadotropin releasing hormone receptor)
- ZNF93 (zinc finger protein 93)
- PPP2R5D (protein phosphatase 2 regulatory subunit B'delta)
- CACNB1 (calcium voltage-gated channel auxiliary subunit beta 1)
- DOT1L (DOT1 like histone lysine methyltransferase)
- ZNF84 (zinc finger protein 84)
- ZP2 (zona pellucida glycoprotein 2)
- NRAS (NRAS proto-oncogene, GTPase)
- ZNHIT2 (zinc finger HIT-type containing 2)
- LHCGR (luteinizing hormone/choriogonadotropin receptor)
- DOCK9 (dedicator of cytokinesis 9)
- MTERF3 (mitochondrial transcription termination factor 3)
- ATP2B1 (ATPase plasma membrane Ca2+ transporting 1)
- ARL6IP4 (ARF like GTPase 6 interacting protein 4)
- CCL5 (C-C motif chemokine ligand 5)
- ZSCAN16 (zinc finger and SCAN domain containing 16)
- CYP3A43 (cytochrome P450 family 3 subfamily A member 43)
- CMPK1 (cytidine/uridine monophosphate kinase 1)
- REX1BD (required for excision 1-B domain containing)
- ASAP2 (ArfGAP with SH3 domain, ankyrin repeat and PH domain 2)
- DMC1 (DNA meiotic recombinase 1)
- SINHCAF (SIN3-HDAC complex associated factor)
- FPR2 (formyl peptide receptor 2)
- UBE3C (ubiquitin protein ligase E3C)
- CDK17 (cyclin dependent kinase 17)
- KIAA0319L (KIAA0319 like)
- BNIP3 (BCL2 interacting protein 3)
- OPLAH (5-oxoprolinase, ATP-hydrolysing)
- HTR3A (5-hydroxytryptamine receptor 3A)
- ECPAS (Ecm29 proteasome adaptor and scaffold)
- KCNJ5 (potassium inwardly rectifying channel subfamily J member 5)
- ZNF839 (zinc finger protein 839)
- GID4 (GID complex subunit 4 homolog)
- ZPBP (zona pellucida binding protein)
- CPNE3 (copine 3)
- LAMA2 (laminin subunit alpha 2)
- C2 (complement C2)
- ARID4B (AT-rich interaction domain 4B)
- ACSBG1 (acyl-CoA synthetase bubblegum family member 1)
- CTNND1 (catenin delta 1)
- GATA3 (GATA binding protein 3)
- DPP6 (dipeptidyl peptidase like 6)
- ZYX (zyxin)
- ATP2C1 (ATPase secretory pathway Ca2+ transporting 1)
- ITCH (itchy E3 ubiquitin protein ligase)
- MLN (motilin)
- BBS4 (Bardet-Biedl syndrome 4)
- ATP6V0E1 (ATPase H+ transporting V0 subunit e1)
- SMC4 (structural maintenance of chromosomes 4)
- ACTB (actin beta)
- APBB2 (amyloid beta precursor protein binding family B member 2)
- AKT2 (AKT serine/threonine kinase 2)
- CCL18 (C-C motif chemokine ligand 18)
- SMARCC1 (SWI/SNF related BAF chromatin remodeling complex subunit C1)
- STK38 (serine/threonine kinase 38)
- ATP2A3 (ATPase sarcoplasmic/endoplasmic reticulum Ca2+ transporting 3)
- CAPG (capping actin protein, gelsolin like)
- ARPC2 (actin related protein 2/3 complex subunit 2)
- HTR5A (5-hydroxytryptamine receptor 5A)
- ZZEF1 (zinc finger ZZ-type and EF-hand domain containing 1)
- GYG2 (glycogenin 2)
- CYP2A7 (cytochrome P450 family 2 subfamily A member 7)
- ZNHIT6 (zinc finger HIT-type containing 6)
